Gene list: 18β-Glycyrrhetinic acid_SW48
Species: Homo sapiens
Database: Harmonizome dataset Tahoe Therapeutics Tahoe 100M Perturbation Atlas
Description: 18β-Glycyrrhetinic acid perturbation in SW48 cell line (Tahoe Therapeutics)
Set type: drug perturbation
Association: gene-drug perturbation associations by differential expression of gene following drug perturbation
Measurement: gene expression by RNA-seq

Increased expression (100):
- HSP90AA1 (heat shock protein 90 alpha family class A member 1)
- CD55 (CD55 molecule (Cromer blood group))
- LMO7 (LIM domain 7)
- RCOR1 (REST corepressor 1)
- TPT1 (tumor protein, translationally-controlled 1)
- DSPP (dentin sialophosphoprotein)
- PDLIM5 (PDZ and LIM domain 5)
- EGFR (epidermal growth factor receptor)
- LDHA (lactate dehydrogenase A)
- PTMA (prothymosin alpha)
- ERO1A (endoplasmic reticulum oxidoreductase 1 alpha)
- SLC4A7 (solute carrier family 4 member 7)
- HERC4 (HECT and RLD domain containing E3 ubiquitin protein ligase 4)
- PPP2R2A (protein phosphatase 2 regulatory subunit Balpha)
- LGALS3 (galectin 3)
- ARF1 (ARF GTPase 1)
- MED13 (mediator complex subunit 13)
- ANXA1 (annexin A1)
- ZFP36L1 (ZFP36 like 1 zinc finger CCCH-type)
- NUP50 (nucleoporin 50)
- PERP (p53 apoptosis effector related to PMP22)
- ARHGAP42 (Rho GTPase activating protein 42)
- FOS (Fos proto-oncogene, AP-1 transcription factor subunit)
- CLIP2 (CAP-Gly domain containing linker protein 2)
- ANXA2 (annexin A2)
- WDR43 (WD repeat domain 43)
- ATL2 (atlastin GTPase 2)
- EIF3E (eukaryotic translation initiation factor 3 subunit E)
- CALM1 (calmodulin 1)
- HMGA1 (high mobility group AT-hook 1)
- ARIH1 (ariadne RBR E3 ubiquitin protein ligase 1)
- MARK3 (microtubule affinity regulating kinase 3)
- MKLN1 (muskelin 1)
- SETD5 (SET domain containing 5)
- DYRK1A (dual specificity tyrosine phosphorylation regulated kinase 1A)
- FHL2 (four and a half LIM domains 2)
- ERRFI1 (ERBB receptor feedback inhibitor 1)
- RPS4X (ribosomal protein S4 X-linked)
- RPL7 (ribosomal protein L7)
- HOMER1 (homer scaffold protein 1)
- CUL5 (cullin 5)
- ZSWIM6 (zinc finger SWIM-type containing 6)
- UBE3C (ubiquitin protein ligase E3C)
- CSNK1A1 (casein kinase 1 alpha 1)
- LAMA4 (laminin subunit alpha 4)
- S100A6 (S100 calcium binding protein A6)
- HSPA5 (heat shock protein family A (Hsp70) member 5)
- TMSB10 (thymosin beta 10)
- AKAP13 (A-kinase anchoring protein 13)
- SLC5A3 (solute carrier family 5 member 3)
- RPLP0 (ribosomal protein lateral stalk subunit P0)
- RACK1 (receptor for activated C kinase 1)
- PARD3 (par-3 family cell polarity regulator)
- SNX9 (sorting nexin 9)
- SLC12A2 (solute carrier family 12 member 2)
- TTC3 (tetratricopeptide repeat domain 3)
- RPS12 (ribosomal protein S12)
- DSTN (destrin, actin depolymerizing factor)
- ESYT2 (extended synaptotagmin 2)
- EMP1 (epithelial membrane protein 1)
- SFTPA2 (surfactant protein A2)
- RPS17 (ribosomal protein S17)
- PRPF8 (pre-mRNA processing factor 8)
- YBX1 (Y-box binding protein 1)
- PUM2 (pumilio RNA binding family member 2)
- FOSB (FosB proto-oncogene, AP-1 transcription factor subunit)
- RPL18 (ribosomal protein L18)
- GFPT1 (glutamine--fructose-6-phosphate transaminase 1)
- RPL10A (ribosomal protein L10a)
- NCEH1 (neutral cholesterol ester hydrolase 1)
- RAB10 (RAB10, member RAS oncogene family)
- EEF1G (eukaryotic translation elongation factor 1 gamma)
- DDX56 (DEAD-box helicase 56)
- RTN3 (reticulon 3)
- RPS19 (ribosomal protein S19)
- UBAP2 (ubiquitin associated protein 2)
- DCBLD2 (discoidin, CUB and LCCL domain containing 2)
- PCBP2 (poly(rC) binding protein 2)
- ACTG1 (actin gamma 1)
- ATP2B1 (ATPase plasma membrane Ca2+ transporting 1)
- LCORL (ligand dependent nuclear receptor corepressor like)
- FTH1 (ferritin heavy chain 1)
- BZW2 (basic leucine zipper and W2 domains 2)
- TAF1D (TATA-box binding protein associated factor, RNA polymerase I subunit D)
- OXSR1 (oxidative stress responsive kinase 1)
- EFNB2 (ephrin B2)
- TMF1 (TATA element modulatory factor 1)
- ZHX2 (zinc fingers and homeoboxes 2)
- POTEF (POTE ankyrin domain family member F)
- MTDH (metadherin)
- ECT2 (epithelial cell transforming 2)
- CDK13 (cyclin dependent kinase 13)
- GSTP1 (glutathione S-transferase pi 1)
- PTGES3 (prostaglandin E synthase 3)
- NPR2 (natriuretic peptide receptor 2)
- FAM120A (family with sequence similarity 120 member A)
- RPL12 (ribosomal protein L12)
- PUM1 (pumilio RNA binding family member 1)
- GDF15 (growth differentiation factor 15)
- COPA (coat protein complex I subunit alpha)

Decreased expression (100):
IMMP2L, FHIT, AREG, GPRC5A, ATXN1, FLOT1, HSP90AB1, RNF43, AHNAK, CCSER1, SLC2A1, LAMB3, EEF2, RBM25, RAD51B, CD36, SERPINB1, KDM3A, PDE4B, PFKP, RPL37A, OXR1, AXIN2, BIRC3, HMGA2,
ITGB4, ITPKC, PLAUR, MTAP, AGAP1, CTSB, SMYD3, PHF14, MT2A, P4HA1, EIF4A2, HSP90B1, LRBA, CAMKMT, UBC, HNRNPA2B1, ARL6IP1, USP6NL, PNISR, CERS6, DDX17, SIPA1L1, RPS27A, EIF4B, FOSL1,
HDAC2, FERMT1, EIF3A, ARFGEF3, PRELID2, ENO1, SDC4, LRP8, EXOC4, AVL9, NR4A2, PPFIA1, PARP4, MKI67, MTR, NIBAN2, HNRNPA1, SPIDR, DNAJC5, TBC1D22A, ANLN, ADGRA3, AOPEP, LUC7L, SGPP2,
SAMD4A, ANXA11, EPB41L2, FAF1, SMG6, GPD2, MDM2, PHLDA1, USP34, FLNA, EREG, SLC1A5, ERBIN, ERC1, FAT1, KRT8, TFDP2, FRAS1, UMAD1, VPS41, MGAT5, PARD6B, HMGN3, BCL2L1, HNRNPH1
